thioridazine-4164
Homo sapiens, Enrichr library Old CMAP

Set type: genes differentially expressed after treatment with a drug or compound
Resource: http://www.broadinstitute.org/cmap/

Up-regulated or higher (100):
A2M ABCC3 ABI2 ACACB ACRV1 AHSP ATF3 ATP10B AVPR1B BDKRB2 BIRC3 BMERB1 CASP10 CCNG2 CD300C CD6 CDH5 CDON CEACAM5 CEMIP CFDP1 CGA CNKSR2 COL7A1 CREB3L1
CRYM CSGALNACT1 CXCL8 CXCR4 CYP1A1 DDX60 DSCAM DST DUSP4 EGR1 EPHB1 ERBB2 FCMR FOS GABARAPL1 GBP1 GEM GSTA3 GTF2H3 HDAC5 HSPA6 IFI27 IFI6 IFIT1 IL6
IL6R IRS2 ISG15 ISG20 ITGAM KHSRP KLF2 KLF6 KLHL24 LARP6 LILRB3 LOC652147 LYZ MAFF MALL MEG3 MMP13 MT1F MTCL2 MTHFR NDRG1 NEAT1 NPAS2 NR4A1 NR4A2
NR4A3 OAS1 OASL OR1G1 OR2F1 PAK4 PDE10A PHLDA1 PLEKHF1 POU5F1B RND1 SATB2 SEMA3B SLC6A9 SLC7A11 SOX9 SRCAP ST6GAL1 TENT5C TNFAIP3 TNFRSF11B TNFSF10 TSPAN32 ULBP1 ZNF518A

Down-regulated or lower (100):
- ECHDC3 (enoyl-CoA hydratase domain containing 3)
- RLN1 (relaxin 1)
- APLP1 (amyloid beta precursor like protein 1)
- FLJ22184
- GADD45G (growth arrest and DNA damage inducible gamma)
- RNF208 (ring finger protein 208)
- H3C7 (H3 clustered histone 7)
- DNMT3A (DNA methyltransferase 3 alpha)
- SLC52A1 (solute carrier family 52 member 1)
- ENTPD3 (ectonucleoside triphosphate diphosphohydrolase 3)
- MEFV (MEFV innate immunity regulator, pyrin)
- SNCAIP (synuclein alpha interacting protein)
- CLBA1 (clathrin binding box of aftiphilin containing 1)
- HIRIP3 (HIRA interacting protein 3)
- CCNE1 (cyclin E1)
- PLCXD1 (phosphatidylinositol specific phospholipase C X domain containing 1)
- KCNK2 (potassium two pore domain channel subfamily K member 2)
- DNAJC17 (DnaJ heat shock protein family (Hsp40) member C17)
- ANKH (ANKH inorganic pyrophosphate transport regulator)
- CD3D (CD3 delta subunit of T-cell receptor complex)
- AHNAK2 (AHNAK nucleoprotein 2)
- CLDN15 (claudin 15)
- PYCR3 (pyrroline-5-carboxylate reductase 3)
- TOR4A (torsin family 4 member A)
- RHBG (Rh family B glycoprotein)
- MAP3K2 (mitogen-activated protein kinase kinase kinase 2)
- PGBD5 (piggyBac transposable element derived 5)
- GPATCH2 (G-patch domain containing 2)
- SENP7 (SUMO specific peptidase 7)
- KRT86 (keratin 86)
- LOC100134713
- TRPM2 (transient receptor potential cation channel subfamily M member 2)
- FHIP2B (FHF complex subunit HOOK interacting protein 2B)
- PER3 (period circadian regulator 3)
- MAPK10 (mitogen-activated protein kinase 10)
- SLC9A8 (solute carrier family 9 member A8)
- SH2D4A (SH2 domain containing 4A)
- WDR33 (WD repeat domain 33)
- CAMK4 (calcium/calmodulin dependent protein kinase IV)
- FAM186A (family with sequence similarity 186 member A)
- LRRC61 (leucine rich repeat containing 61)
- SALL2 (spalt like transcription factor 2)
- CCDC25 (coiled-coil domain containing 25)
- LOC730101 (uncharacterized LOC730101)
- FRMD1 (FERM domain containing 1)
- TMEM158 (transmembrane protein 158)
- NUDT18 (nudix hydrolase 18)
- PARG (poly(ADP-ribose) glycohydrolase)
- UCHL1 (ubiquitin C-terminal hydrolase L1)
- IFNA17 (interferon alpha 17)
- MRPL41 (mitochondrial ribosomal protein L41)
- PPP1R3C (protein phosphatase 1 regulatory subunit 3C)
- TMCC2 (transmembrane and coiled-coil domain family 2)
- CCDC9 (coiled-coil domain containing 9)
- MAST3 (microtubule associated serine/threonine kinase 3)
- PP14571
- TYRP1 (tyrosinase related protein 1)
- VN1R1 (vomeronasal 1 receptor 1)
- PRR15L (proline rich 15 like)
- OLFML2A (olfactomedin like 2A)
- SULT1B1 (sulfotransferase family 1B member 1)
- B9D2 (B9 domain containing 2)
- TDRD1 (tudor domain containing 1)
- SLC3A1 (solute carrier family 3 member 1)
- PRKCE (protein kinase C epsilon)
- FBXO4 (F-box protein 4)
- CHML (CHM like Rab escort protein)
- B3GNT4 (UDP-GlcNAc:betaGal beta-1,3-N-acetylglucosaminyltransferase 4)
- HDAC11 (histone deacetylase 11)
- QTRT1 (queuine tRNA-ribosyltransferase catalytic subunit 1)
- LRRC20 (leucine rich repeat containing 20)
- FGL1 (fibrinogen like 1)
- GATA4 (GATA binding protein 4)
- ACTL8 (actin like 8)
- CCNO (cyclin O)
- EEF2KMT (eukaryotic elongation factor 2 lysine methyltransferase)
- AP1S1 (adaptor related protein complex 1 subunit sigma 1)
- UNC119 (unc-119 lipid binding chaperone)
- DLK2 (delta like non-canonical Notch ligand 2)
- CATSPERZ (catsper channel auxiliary subunit zeta)
- USB1 (U6 snRNA biogenesis phosphodiesterase 1)
- RRP9 (ribosomal RNA processing 9, U3 small nucleolar RNA binding protein)
- PARD6A (par-6 family cell polarity regulator alpha)
- PHF14 (PHD finger protein 14)
- CDK6 (cyclin dependent kinase 6)
- LINC01963 (long independently transcribed non-coding RNA 1963)
- BCL11B (BCL11 transcription factor B)
- SLC16A6 (solute carrier family 16 member 6)
- ERN2 (endoplasmic reticulum to nucleus signaling 2)
- INO80D (INO80 complex subunit D)
- SYCP2 (synaptonemal complex protein 2)
- DFFB (DNA fragmentation factor subunit beta)
- CCDC85C (coiled-coil domain containing 85C)
- GRPR (gastrin releasing peptide receptor)
- CPB2 (carboxypeptidase B2)
- GNG4 (G protein subunit gamma 4)
- RAD54L2 (RAD54 like 2)
- SCN1B (sodium voltage-gated channel beta subunit 1)
- VASH2 (vasohibin 2)
- S100A9 (S100 calcium binding protein A9)
